Organism: Homo sapiens
Source: Enrichr library LINCS L1000 Chem Pert
Set type: genes differentially expressed after treatment with a drug or compound
Resource: https://clue.io/

Up-regulated or higher (53):
- CSF3R (colony stimulating factor 3 receptor)
- NR0B2 (nuclear receptor subfamily 0 group B member 2)
- HBS1L (HBS1 like translational GTPase)
- FKBP15 (FKBP prolyl isomerase family member 15)
- ITGA6 (integrin subunit alpha 6)
- GHR (growth hormone receptor)
- SLC25A16 (solute carrier family 25 member 16)
- GRIK2 (glutamate ionotropic receptor kainate type subunit 2)
- MCOLN1 (mucolipin TRP cation channel 1)
- RNH1 (ribonuclease/angiogenin inhibitor 1)
- ZC3H7B (zinc finger CCCH-type containing 7B)
- DDB1 (damage specific DNA binding protein 1)
- ZNRF4 (zinc and ring finger 4)
- APC2 (APC regulator of Wnt signaling pathway 2)
- C19orf53 (chromosome 19 open reading frame 53)
- FLJ42627 (uncharacterized LOC645644)
- COX7C (cytochrome c oxidase subunit 7C)
- ZP2 (zona pellucida glycoprotein 2)
- PLCE1 (phospholipase C epsilon 1)
- PHKA1 (phosphorylase kinase regulatory subunit alpha 1)
- POLR1HASP (POLR1H antisense, pseudogene)
- EAPP (E2F associated phosphoprotein)
- FAIM (Fas apoptotic inhibitory molecule)
- CPA2 (carboxypeptidase A2)
- USP15 (ubiquitin specific peptidase 15)
- TLCD3A (TLC domain containing 3A)
- ARHGAP19 (Rho GTPase activating protein 19)
- CACNA1G (calcium voltage-gated channel subunit alpha1 G)
- GTF2H3 (general transcription factor IIH subunit 3)
- ZNF84 (zinc finger protein 84)
- ADH5 (alcohol dehydrogenase 5 (class III), chi polypeptide)
- ADCY2 (adenylate cyclase 2)
- IGFBP1 (insulin like growth factor binding protein 1)
- ARHGAP35 (Rho GTPase activating protein 35)
- PAX4 (paired box 4)
- AASS (aminoadipate-semialdehyde synthase)
- ABCA4 (ATP binding cassette subfamily A member 4)
- HNRNPA3 (heterogeneous nuclear ribonucleoprotein A3)
- BIRC2 (baculoviral IAP repeat containing 2)
- ZSWIM1 (zinc finger SWIM-type containing 1)
- NKAPD1 (NKAP domain containing 1)
- ZNF839 (zinc finger protein 839)
- SIRT3 (sirtuin 3)
- GRN (granulin precursor)
- DCLK1 (doublecortin like kinase 1)
- PSMB8 (proteasome 20S subunit beta 8)
- ARHGEF6 (Rac/Cdc42 guanine nucleotide exchange factor 6)
- PTK2B (protein tyrosine kinase 2 beta)
- HTRA1 (HtrA serine peptidase 1)
- JMJD7 (jumonji domain containing 7)
- ERAL1 (Era like 12S mitochondrial rRNA chaperone 1)
- GNL2 (G protein nucleolar 2)
- APOA1 (apolipoprotein A1)

Down-regulated or lower (38):
- ABCE1 (ATP binding cassette subfamily E member 1)
- ANXA2P2 (annexin A2 pseudogene 2)
- AOX1 (aldehyde oxidase 1)
- ASB1 (ankyrin repeat and SOCS box containing 1)
- BET1 (Bet1 golgi vesicular membrane trafficking protein)
- BLOC1S1 (biogenesis of lysosomal organelles complex 1 subunit 1)
- BTN2A2 (butyrophilin subfamily 2 member A2)
- CCL5 (C-C motif chemokine ligand 5)
- CD84 (CD84 molecule)
- CRB1 (crumbs cell polarity complex component 1)
- CRKL (CRK like proto-oncogene, adaptor protein)
- CTSE (cathepsin E)
- DKK3 (dickkopf Wnt signaling pathway inhibitor 3)
- DNAI2 (dynein axonemal intermediate chain 2)
- EGFR (epidermal growth factor receptor)
- FUBP1 (far upstream element binding protein 1)
- GABBR1 (gamma-aminobutyric acid type B receptor subunit 1)
- GATA3 (GATA binding protein 3)
- GNL3L (G protein nucleolar 3 like)
- GRIN1 (glutamate ionotropic receptor NMDA type subunit 1)
- GYS1 (glycogen synthase 1)
- HESX1 (HESX homeobox 1)
- MAPKAPK2 (MAPK activated protein kinase 2)
- NGRN (neugrin, neurite outgrowth associated)
- NUS1P3 (NUS1 pseudogene 3)
- OR10J1 (olfactory receptor family 10 subfamily J member 1)
- OXA1L (OXA1L mitochondrial inner membrane insertase)
- PODNL1 (podocan like 1)
- RECK (reversion inducing cysteine rich protein with kazal motifs)
- RPN1 (ribophorin I)
- STAT5B (signal transducer and activator of transcription 5B)
- TP53BP1 (tumor protein p53 binding protein 1)
- ZNF512B (zinc finger protein 512B)
- ZNF783 (zinc finger protein 783)
- ZNF79 (zinc finger protein 79)
- ZNHIT2 (zinc finger HIT-type containing 2)
- ZNHIT3 (zinc finger HIT-type containing 3)
- ZNHIT6 (zinc finger HIT-type containing 6)

Gene set: CPC007 HA1E 6H-ncgc00183690-01-10.0
